Set: verteporfin-6133
Species: Homo sapiens
Database: Enrichr library Old CMAP
Set type: genes differentially expressed after treatment with a drug or compound
Resource: http://www.broadinstitute.org/cmap/

Up-regulated or higher (100):
ABCC9, ABTB2, ACKR2, ADAMTS12, ART4, BCL2L10, CACFD1, CASS4, CAT, CBARP, CCDC81, CH25H, CHRNB3, CREM, CRTC1, CSF1, CXCL2, DLK2, DNAJA4, EDNRA, EXOG, EXOSC2, FBXO31, FLJ11292, FRMD4B,
FUT6, FZD9, GAP43, GDF5, GPR35, H1-3, H2AC17, HS3ST2, HSPA2, ICOSLG, IFIT5, IRF5, KCNJ5, KCNK10, KEL, KIR2DL1, KIR2DL5A, KPLCE, LRRC75B, MAGEB1, MARK4, MED25, MGP, MKRN3, MLF1,
MPZ, MT1E, MT1F, MT1G, MT1H, MT1HL1, MT1M, MT1X, MT2A, NCAM1, NCS1, ODAM, PCNX2, PDE4DIP, PGM3, PHOX2A, PLAT, PLEKHF1, PRKACA, PRKCH, PRODH2, PRSS53, PRUNE2, RAB6A, RAI1,
RASAL2, REC8, S100A1, SCIN, SDS, SFRP4, SLC66A1, SMAD3, SMARCA2, SPTAN1, SRPX2, ST8SIA3, SYN3, SYNDIG1, SYNJ2, SYTL2, TBL1Y, TPMT, TRA, TRAV8-3, TUBA8, URB1, VPS13B, VPS9D1, WNT16

Down-regulated or lower (100):
- MAN2B2 (mannosidase alpha class 2B member 2)
- CDC50A (cell division cycle 50 P4-ATPase accessory subunit A)
- FLT3 (fms related receptor tyrosine kinase 3)
- ABCC4 (ATP binding cassette subfamily C member 4 (PEL blood group))
- LBR (lamin B receptor)
- TRHDE (thyrotropin releasing hormone degrading enzyme)
- ABCC1 (ATP binding cassette subfamily C member 1 (ABCC1 blood group))
- KDM5C (lysine demethylase 5C)
- SEMA4A (semaphorin 4A)
- MOGS (mannosyl-oligosaccharide glucosidase)
- TLR2 (toll like receptor 2)
- SLC38A1 (solute carrier family 38 member 1)
- MTDH (metadherin)
- TM9SF2 (transmembrane 9 superfamily member 2)
- PLOD3 (procollagen-lysine,2-oxoglutarate 5-dioxygenase 3)
- SUN2 (Sad1 and UNC84 domain containing 2)
- SLC9A6 (solute carrier family 9 member A6)
- TMEM38B (transmembrane protein 38B)
- ITGB2 (integrin subunit beta 2)
- MAGT1 (magnesium transporter 1)
- SLC5A6 (solute carrier family 5 member 6)
- CX3CR1 (C-X3-C motif chemokine receptor 1)
- ADA2 (adenosine deaminase 2)
- HGSNAT (heparan-alpha-glucosaminide N-acetyltransferase)
- CES1 (carboxylesterase 1)
- GLG1 (golgi glycoprotein 1)
- PTDSS2 (phosphatidylserine synthase 2)
- ADGRE5 (adhesion G protein-coupled receptor E5)
- ADAM10 (ADAM metallopeptidase domain 10)
- FAT1 (FAT atypical cadherin 1)
- GANAB (glucosidase II alpha subunit)
- GPNMB (glycoprotein nmb)
- TM9SF3 (transmembrane 9 superfamily member 3)
- SERINC1 (serine incorporator 1)
- LRRK1 (leucine rich repeat kinase 1)
- NBEAL2 (neurobeachin like 2)
- QSOX1 (quiescin sulfhydryl oxidase 1)
- CD302 (CD302 molecule)
- ANXA3 (annexin A3)
- SIL1 (SIL1 nucleotide exchange factor)
- LIPA (lipase A, lysosomal acid type)
- GALNT7 (polypeptide N-acetylgalactosaminyltransferase 7)
- FAM53B (family with sequence similarity 53 member B)
- ZMPSTE24 (zinc metallopeptidase STE24)
- OSTM1 (osteoclastogenesis associated transmembrane protein 1)
- POR (cytochrome p450 oxidoreductase)
- CD320 (CD320 molecule)
- SPP1 (secreted phosphoprotein 1)
- ADAM9 (ADAM metallopeptidase domain 9)
- UGGT1 (UDP-glucose glycoprotein glucosyltransferase 1)
- DOLK (dolichol kinase)
- CCR2 (C-C motif chemokine receptor 2)
- CLCN6 (Cl-/H+ antiporter 6)
- TNFRSF21 (TNF receptor superfamily member 21)
- IGF2R (insulin like growth factor 2 receptor)
- FUCA1 (alpha-L-fucosidase 1)
- ITGAV (integrin subunit alpha V)
- CTSG (cathepsin G)
- PIGK (phosphatidylinositol glycan anchor biosynthesis class K)
- SLC38A6 (solute carrier family 38 member 6)
- PPT1 (palmitoyl-protein thioesterase 1)
- PTPRC (protein tyrosine phosphatase receptor type C)
- TYW1 (tRNA-yW synthesizing protein 1 homolog)
- ATP11B (ATPase phospholipid transporting 11B (putative))
- ANPEP (alanyl aminopeptidase, membrane)
- SLC9A8 (solute carrier family 9 member A8)
- PTPRA (protein tyrosine phosphatase receptor type A)
- ERLIN1 (ER lipid raft associated 1)
- DHCR24 (24-dehydrocholesterol reductase)
- TSPAN14 (tetraspanin 14)
- ESYT1 (extended synaptotagmin 1)
- CPD (carboxypeptidase D)
- LMAN1 (lectin, mannose binding 1)
- NCSTN (nicastrin)
- PCYOX1 (prenylcysteine oxidase 1)
- LY75 (lymphocyte antigen 75)
- NOTCH1 (notch receptor 1)
- IL6R (interleukin 6 receptor)
- HSPA13 (heat shock protein family A (Hsp70) member 13)
- DGAT1 (diacylglycerol O-acyltransferase 1)
- ERMP1 (endoplasmic reticulum metallopeptidase 1)
- MARCHF8
- HMGCR (3-hydroxy-3-methylglutaryl-CoA reductase)
- SORL1 (sortilin related receptor 1)
- SLC39A6 (solute carrier family 39 member 6)
- GRN (granulin precursor)
- ERAP2 (endoplasmic reticulum aminopeptidase 2)
- PITPNM1 (phosphatidylinositol transfer protein membrane associated 1)
- AGPAT5 (1-acylglycerol-3-phosphate O-acyltransferase 5)
- SGMS1 (sphingomyelin synthase 1)
- SEMA4D (semaphorin 4D)
- TMEM131 (transmembrane protein 131)
- SLC39A14 (solute carrier family 39 member 14)
- AREL1 (apoptosis resistant E3 ubiquitin protein ligase 1)
- TMBIM1 (transmembrane BAX inhibitor motif containing 1)
- TFRC (transferrin receptor)
- DKK2 (dickkopf Wnt signaling pathway inhibitor 2)
- CTSC (cathepsin C)
- IL17RA (interleukin 17 receptor A)
- HYOU1 (hypoxia up-regulated 1)
